CPC009 VCAP 6H-BRD-K03829970-10.0
Homo sapiens, Enrichr library LINCS L1000 Chem Pert

Set type: genes differentially expressed after treatment with a drug or compound
Resource: https://clue.io/

Up-regulated or higher (92):
CEP72, GAPDH, TAF1A, C6orf62, NR3C1, PRDM4, FAM13A, NPAS2, PTMA, ARHGAP11A, NR3C2, RRP12, C2CD5, ACKR4, CAPN9, ANGEL2, ITIH4, ASPH, ETV2, ZCCHC24, ALDH18A1, WASHC4, ADCY2, MFNG, BTD,
DUSP22, TGFB2, ZMIZ1, SEPTIN6, UBR5, ID4, BAX, ANKRA2, TAF4, NR1H2, CYP2A7, HNRNPA3, TRPM3, GJB3, ITPR1, PRCP, IER3IP1, GLI2, RAD50, TEDC2, NRXN2, IFNA14, CD3E, PTPRC, NALF2,
LUM, DKFZP434A062, FOSL2, NFIB, NPTN, ZNF512B, ST8SIA3, CDK13, ADIPOR2, FAM53B, CRY2, IL22RA1, IDH1, RAB3GAP2, AKR7A2, NR4A2, HNF4G, INPP5D, LILRA6, BCLAF1, DPT, NFKBIA, MYC, PREP, ASH1L,
AGBL5, HBB, HTR2C, ECPAS, CAND1, AHCYL2, NPHP4, RASA1, ARL4C, AMDHD2, DKK3, APLNR, XRCC4, ALB, C11orf71, BABAM2, ECH1

Down-regulated or lower (109):
- ABHD2 (abhydrolase domain containing 2, acylglycerol lipase)
- ADCY2 (adenylate cyclase 2)
- ADK (adenosine kinase)
- AGK (acylglycerol kinase)
- AKT1 (AKT serine/threonine kinase 1)
- APBA1 (amyloid beta precursor protein binding family A member 1)
- APEH (acylaminoacyl-peptide hydrolase)
- ARHGEF7 (Rho guanine nucleotide exchange factor 7)
- ARID5B (AT-rich interaction domain 5B)
- ARIH2 (ariadne RBR E3 ubiquitin protein ligase 2)
- ATP2A3 (ATPase sarcoplasmic/endoplasmic reticulum Ca2+ transporting 3)
- ATP2C1 (ATPase secretory pathway Ca2+ transporting 1)
- ATXN7L1 (ataxin 7 like 1)
- BAZ2A (bromodomain adjacent to zinc finger domain 2A)
- BCR (BCR activator of RhoGEF and GTPase)
- BMP7 (bone morphogenetic protein 7)
- CACNA1I (calcium voltage-gated channel subunit alpha1 I)
- CASKIN2 (CASK interacting protein 2)
- CASP3 (caspase 3)
- CCHCR1 (coiled-coil alpha-helical rod protein 1)
- CCL18 (C-C motif chemokine ligand 18)
- CD84 (CD84 molecule)
- CDK9 (cyclin dependent kinase 9)
- CDKL5 (cyclin dependent kinase like 5)
- CENPM (centromere protein M)
- CENPS (centromere protein S)
- CHIC2 (cysteine rich hydrophobic domain 2)
- CLN3 (CLN3 lysosomal/endosomal transmembrane protein, battenin)
- COL8A1 (collagen type VIII alpha 1 chain)
- CSRP1 (cysteine and glycine rich protein 1)
- CSTF2T (cleavage stimulation factor subunit 2 tau variant)
- CTF1 (cardiotrophin 1)
- CTSD (cathepsin D)
- CTTN (cortactin)
- CYFIP2 (cytoplasmic FMR1 interacting protein 2)
- CYLD (CYLD lysine 63 deubiquitinase)
- DAXX (death domain associated protein)
- DDX3X (DEAD-box helicase 3 X-linked)
- DEGS1 (delta 4-desaturase, sphingolipid 1)
- DLGAP2 (DLG associated protein 2)
- DNAI2 (dynein axonemal intermediate chain 2)
- DNAJC4 (DnaJ heat shock protein family (Hsp40) member C4)
- DRAM1 (DNA damage regulated autophagy modulator 1)
- DUSP3 (dual specificity phosphatase 3)
- EDA2R (ectodysplasin A2 receptor)
- FAM234B (family with sequence similarity 234 member B)
- FANCI (FA complementation group I)
- FBXO11 (F-box protein 11)
- FFAR3 (free fatty acid receptor 3)
- FKBP4 (FKBP prolyl isomerase 4)
- FSTL3 (follistatin like 3)
- GDI2 (GDP dissociation inhibitor 2)
- GNPDA1 (glucosamine-6-phosphate deaminase 1)
- GOLGA2 (golgin A2)
- GOSR1 (golgi SNAP receptor complex member 1)
- GPC4 (glypican 4)
- GPR161 (G protein-coupled receptor 161)
- GRIN1 (glutamate ionotropic receptor NMDA type subunit 1)
- HAND2 (heart and neural crest derivatives expressed 2)
- HHEX (hematopoietically expressed homeobox)
- HINT1 (histidine triad nucleotide binding protein 1)
- HLA-DMA (major histocompatibility complex, class II, DM alpha)
- HOXD10 (homeobox D10)
- HPRT1 (hypoxanthine phosphoribosyltransferase 1)
- IGHM (immunoglobulin heavy constant mu)
- IL6ST (interleukin 6 cytokine family signal transducer)
- INTS3 (integrator complex subunit 3)
- JADE2 (jade family PHD finger 2)
- KIF14 (kinesin family member 14)
- KRIT1 (KRIT1 ankyrin repeat containing)
- L1CAM (L1 cell adhesion molecule)
- LINC01565 (long independently transcribed non-coding RNA 1565)
- LITAF (lipopolysaccharide induced TNF factor)
- LOX (lysyl oxidase)
- LRP10 (LDL receptor related protein 10)
- MTERF3 (mitochondrial transcription termination factor 3)
- MYL9 (myosin light chain 9)
- NNT (nicotinamide nucleotide transhydrogenase)
- NPY2R (neuropeptide Y receptor Y2)
- OPRM1 (opioid receptor mu 1)
- OXCT1 (3-oxoacid CoA-transferase 1)
- PKIG (cAMP-dependent protein kinase inhibitor gamma)
- PLA2G15 (phospholipase A2 group XV)
- PLCB3 (phospholipase C beta 3)
- PLSCR2 (phospholipid scramblase 2)
- PLXNA1 (plexin A1)
- PPP1R14B (protein phosphatase 1 regulatory inhibitor subunit 14B)
- PSME2 (proteasome activator subunit 2)
- RPL18 (ribosomal protein L18)
- SFN (stratifin)
- SLC25A14 (solute carrier family 25 member 14)
- SLC26A1 (solute carrier family 26 member 1)
- SLC29A1 (solute carrier family 29 member 1 (Augustine blood group))
- SLC3A2 (solute carrier family 3 member 2)
- SMNDC1 (survival motor neuron domain containing 1)
- SOD2 (superoxide dismutase 2)
- SOX11 (SRY-box transcription factor 11)
- SPAG7 (sperm associated antigen 7)
- SPINK2 (serine peptidase inhibitor Kazal type 2)
- SRC (SRC proto-oncogene, non-receptor tyrosine kinase)
- STAT5B (signal transducer and activator of transcription 5B)
- STXBP1 (syntaxin binding protein 1)
- TCF21 (transcription factor 21)
- TIMM9 (translocase of inner mitochondrial membrane 9)
- TMT1A (thiol methyltransferase 1A)
- TRAPPC6A (trafficking protein particle complex subunit 6A)
- USP14 (ubiquitin specific peptidase 14)
- VIPAS39 (VPS33B interacting protein, apical-basolateral polarity regulator, spe-39 homolog)
- VPS26C (VPS26 endosomal protein sorting factor C)
